TNKS1BP1
Homo sapiens, CM4AI KOLF21J CRISPRi Gene Perturbation Atlas, Harmonizome

Up-regulated genes (236):
ACTA1, ACTL10, ACTR3C, ACVR1, ACVRL1, ADAT3, ADGRA1, ADGRD1, AKAIN1, AMBP, AMD1, AMDHD1, AMH, ANGPTL8, ARHGDIB, ARTN, BCAS2, BCL2A1, BDKRB1, BLNK, BNIP3L, BTBD19, C10orf53, C19orf47, C1QL2,
C3orf22, CASQ1, CCDC70, CCDC71L, CCR3, CD226, CD34, CDC50A, CDH4, CDSN, CEACAM8, CEND1, CLEC19A, CLINT1, COL19A1, COL6A5, COX6A2, CRYZL2P-SEC16B, CSF2RB, CUX2, CYP2C19, DAPL1, DDTL, DDX53, DEPP1,
DHH, DMD, DNAAF19, DNAH12, DNASE1L1, DOCK2, DPF2, DRD2, DRICH1, DUSP11, EBPL, EHHADH, EN1, ESPNL, FAM229A, FBXO40, FGF10, FIBIN, FNBP1, FOSB, FOXL1, GAD1, GAL3ST2, GDF10, GDF6,
GDPD4, GEMIN2, GLYATL2, GNLY, GOLGA6L7, GPATCH1, GPC4, GPD1, GPR132, GPR150, GPR4, GPR55, GPR78, GSTT2B, H2BC17, HAPLN2, HARS2, HDGF, HEATR9, HES2, HIVEP2, HLA-DQA1, HTR1B, IGFL2, IL19,
IRX3, KBTBD11, KCND3, KCNE4, KCNF1, KIF13B, KL, KLHL41, KRABD1, LACTBL1, LCN15, LHX2, LHX8, LIPC, LIPT2, LITAFD, LVRN, MAEL, MAGEB17, MAGIX, MAPK11, MARS1, MEIS1, MEOX1, MINDY4B,
MOB2, MS4A7, MST1R, MUCL1, MYEOV, NAMPT, NFILZ, NIPAL4, NLRP6, NNMT, NUCLEOLIN, NUTM2E, OIT3, OPHN1, OR2A1, OR4D9, OR52A5, OR5V1, P2RX3, PAX2, PAX3, PCDHB7, PCDHGA12, PCDHGB1, PDSS1,
PDYN, PKD2L1, PLCXD3, PNMA3, PNMA5, POLRMT, POTEF, POU4F1, PROKR1, PRPF40A, PRSS55, PTPN7, RAB36, RABGGTA, RASSF6, RBBP8NL, RFPL3, RGSL1, RIIAD1, RLBP1, RNF222, ROM1, RPE65, RPL3L, RPL7L1,
RTN4RL1, SAA4, SBF1, SEMA4G, SEPTIN12, SERPINC1, SGK3, SIGLEC15, SIK2, SLC22A25, SLC22A7, SLC38A8, SLC5A7, SLC6A18, SLX1B, SMIM31, SMIM47, SNCA, SPAAR, SPATA22, SPDYC, SPHKAP, SQOR, STAP1, STING1,
SYCP3, TAF9B, TAL1, TBC1D3I, TBCE, THEM5, TMEM272, TMEM275, TMEM45B, TMEM82, TMIGD1, TMOD4, TMPRSS3, TNS4, TP53INP2, TREM2, TRPM2, TRPV6, TSPAN1, TUT1, TWIST1, TXNDC8, TYR, UPK3BL2, URAD,
USP25, VCX3B, VEGFD, VSIG8, ZAR1L, ZBP1, ZBTB3, ZCCHC17, ZDHHC17, ZNF492, ZNHIT6
